Set: BRD-K47659338_-666_MCF7_6.0_h_10.0_um
Species: Homo sapiens
Database: Harmonizome dataset LINCS L1000 CMAP Signatures of Differentially Expressed Genes for Small Molecules
Set type: small molecule perturbation
Association: gene-small molecule associations by differential expression of gene following small molecule perturbation
Measurement: gene expression by L1000 assay

Increased expression (12):
- 1060P11.3
- AGTR1 (angiotensin II receptor type 1)
- CFB (complement factor B)
- CLU (clusterin)
- DHCR24 (24-dehydrocholesterol reductase)
- DHCR7 (7-dehydrocholesterol reductase)
- FBN1 (fibrillin 1)
- FDPS (farnesyl diphosphate synthase)
- NNMT (nicotinamide N-methyltransferase)
- SCD (stearoyl-CoA desaturase)
- SLC1A1 (solute carrier family 1 member 1)
- TPD52L2 (TPD52 like 2)

Decreased expression (3):
CD24, COL4A6, NLRP2
